Perturb_771_KD_SRRM1_SRP366559
Homo sapiens, Harmonizome dataset PerturbAtlas Signatures of Differentially Expressed Genes for Gene Perturbations

KD perturbation targeting SRRM1 in acute myeloid leukemia cell THP-1 cell line (Study accession: SRP366559) (PerturbAtlas)

Set type: gene perturbation
Association: gene-gene perturbation associations by differential expression of gene A following perturbation of gene B
Measurement: gene expression by RNA-seq

Increased expression (68):
SRP14, METRN, RNF213, SH3BP5, TTYH1, RPS25, AVPR2, ARRDC1, CYP2R1, NAV1, SRSF4, DDX51, DXO, PARD6G, PCGF3, EFR3B, PKDREJ, SHC2, RABL6, DHRS12, IMPDH2, NFYC, MTSS1, TSPAN4, WDR88,
MIB2, PCSK6, NOXO1, TLK2, DDHD2, TUT1, BSN, RDH13, DHODH, COL4A4, CCNF, WDR33, SPON1, MXRA7, RBM25, EIF3L, PSMA3, TTC19, MYH9, MYBL1, ANKRD28, IL12RB2, SLC12A4, TAPBP, NDUFC1,
LPIN2, TSPOAP1, UCHL5, ADGRL1, HYI, C11orf65, AP3D1, MPHOSPH8, POR, PANX2, TRRAP, MAN1B1, GSTO1, MAMDC4, CARD9, SLC22A4, TMSB10, SPON2

Decreased expression (100):
- RPL11 (ribosomal protein L11)
- ANP32B (acidic nuclear phosphoprotein 32 family member B)
- HSP90AB1 (heat shock protein 90 alpha family class B member 1)
- GPR37L1 (G protein-coupled receptor 37 like 1)
- RPL9 (ribosomal protein L9)
- EIF4A2 (eukaryotic translation initiation factor 4A2)
- CSDE1 (cold shock domain containing E1)
- SLC29A4 (solute carrier family 29 member 4)
- APLP2 (amyloid beta precursor like protein 2)
- SRGN (serglycin)
- ANXA5 (annexin A5)
- ANP32A (acidic nuclear phosphoprotein 32 family member A)
- CTU2 (cytosolic thiouridylase subunit 2)
- TPT1 (tumor protein, translationally-controlled 1)
- RPAIN (RPA interacting protein)
- TEX28 (testis expressed 28)
- WBP2NL (WBP2 N-terminal like)
- CENATAC (centrosomal AT-AC splicing factor)
- GFM2 (GTP dependent ribosome recycling factor mitochondrial GFM2)
- SERBP1 (SERPINE1 mRNA binding protein 1)
- APP (amyloid beta precursor protein)
- PABPC4 (poly(A) binding protein cytoplasmic 4)
- C11orf58 (chromosome 11 open reading frame 58)
- BRICD5 (BRICHOS domain containing 5)
- RBMS2 (RNA binding motif single stranded interacting protein 2)
- ACTR2 (actin related protein 2)
- TOX4 (TOX high mobility group box family member 4)
- LLGL1 (LLGL scribble cell polarity complex component 1)
- PIP4P1 (phosphatidylinositol-4,5-bisphosphate 4-phosphatase 1)
- PHYKPL (5-phosphohydroxy-L-lysine phospho-lyase)
- SRSF5 (serine and arginine rich splicing factor 5)
- SHMT1 (serine hydroxymethyltransferase 1)
- GPATCH11 (G-patch domain containing 11)
- EHBP1 (EH domain binding protein 1)
- UBE2J1 (ubiquitin conjugating enzyme E2 J1)
- SMPD3 (sphingomyelin phosphodiesterase 3)
- HSP90AA1 (heat shock protein 90 alpha family class A member 1)
- SUPT20H (SPT20 homolog, SAGA complex component)
- ANGPTL6 (angiopoietin like 6)
- OSBPL9 (oxysterol binding protein like 9)
- SUMO1 (small ubiquitin like modifier 1)
- B2M (beta-2-microglobulin)
- BRK1 (BRICK1 subunit of SCAR/WAVE actin nucleating complex)
- MPRIP (myosin phosphatase Rho interacting protein)
- SYCP3 (synaptonemal complex protein 3)
- PDIA3 (protein disulfide isomerase family A member 3)
- SLA2 (Src like adaptor 2)
- SRSF11 (serine and arginine rich splicing factor 11)
- PHKG2 (phosphorylase kinase catalytic subunit gamma 2)
- HSPA8 (heat shock protein family A (Hsp70) member 8)
- RBMX (RNA binding motif protein X-linked)
- MTIF3 (mitochondrial translational initiation factor 3)
- PTBP3 (polypyrimidine tract binding protein 3)
- TSPO (translocator protein)
- KIF24 (kinesin family member 24)
- HNRNPDL (heterogeneous nuclear ribonucleoprotein D like)
- POM121 (POM121 transmembrane nucleoporin)
- FBXO11 (F-box protein 11)
- IPO4 (importin 4)
- MX1 (MX dynamin like GTPase 1)
- GLT8D1 (glycosyltransferase 8 domain containing 1)
- PHOX2A (paired like homeobox 2A)
- CTNS (cystinosin, lysosomal cystine transporter)
- RAC1 (Rac family small GTPase 1)
- CEP295 (centrosomal protein 295)
- EZH2 (enhancer of zeste 2 polycomb repressive complex 2 subunit)
- DEGS2 (delta 4-desaturase, sphingolipid 2)
- HNRNPH1 (heterogeneous nuclear ribonucleoprotein H1)
- TAF11 (TATA-box binding protein associated factor 11)
- AKT3 (AKT serine/threonine kinase 3)
- SH3GLB2 (SH3 domain containing GRB2 like, endophilin B2)
- MX2 (MX dynamin like GTPase 2)
- ABHD14A (abhydrolase domain containing 14A)
- TAF15 (TATA-box binding protein associated factor 15)
- CARMIL2 (capping protein regulator and myosin 1 linker 2)
- KPNB1 (karyopherin subunit beta 1)
- ATG3 (autophagy related 3)
- NARS1 (asparaginyl-tRNA synthetase 1)
- LENG9 (leukocyte receptor cluster member 9)
- ESRRA (estrogen related receptor alpha)
- TRPT1 (tRNA phosphotransferase 1)
- ZEB2 (zinc finger E-box binding homeobox 2)
- RSPH10B (radial spoke head 10 homolog B)
- ZNF433 (zinc finger protein 433)
- TSPAN18 (tetraspanin 18)
- PPCS (phosphopantothenoylcysteine synthetase)
- ACTR3 (actin related protein 3)
- HNRNPA3 (heterogeneous nuclear ribonucleoprotein A3)
- TRABD2A (TraB domain containing 2A)
- ERBB2 (erb-b2 receptor tyrosine kinase 2)
- ASMTL (acetylserotonin O-methyltransferase like)
- C1orf56 (chromosome 1 open reading frame 56)
- PSME3IP1 (proteasome activator subunit 3 interacting protein 1)
- ACAT2 (acetyl-CoA acetyltransferase 2)
- NAB2 (NGFI-A binding protein 2)
- MELTF (melanotransferrin)
- LRRC46 (leucine rich repeat containing 46)
- CCDC175 (coiled-coil domain containing 175)
- WDR38 (WD repeat domain 38)
- KIF20A (kinesin family member 20A)
